Set: CDK2.CHEK1.GSK3B.KDR.PDK1.PDPK1 CPC014 MCF7 6H:BRD-K49669041-001-02-7:10
Species: Homo sapiens
Database: KEA3, L1000FWD kinase drug targets library
Content: genes that change under drugs that target the kinase (L1000)

Genes (429):
ZNF468 ENC1 LMNA TIPARP GBP1 AMD1 CASP2 HSP90B1 HOXA5 CAPN3 H2AC25 GOLGA8A CCL19 CXCL5 ST6GALNAC2 HAL USP33 SLC11A2 TSPAN31 RAPGEF2 MAP1B TOR1A DHRS2 COL4A5 CPT1A
ENO2 ANKRD36B RAB29 MYB CBX6 ZC3HAV1 GCLC TMCO6 MMP9 SOX17 NUP98 TFF3 GPNMB XYLT1 ZKSCAN1 GAS7 CST3 CD40 CTTN HLA-DQA1 RSL1D1 SLC25A36 CFB SCML1 ARPP21
GNA14 FASTKD5 SLC2A6 ZMYM4 GPR65 PDE6D SOX4 RUBCNL SYNE3 ATP2A2 KAT6A CACNA1A GGPS1 ZNF544 NFIL3 LAIR1 ENPP2 FCGR1BP SORBS2 TMPO PRKCA BBIP1 UCHL1 CAV1 MT1X
CRIP1 HSF2 PDE4DIP SPARC ABCC5 MSRB1 ZDHHC6 NEAT1 ATP1B1 STOM GPER1 ABHD3 NEMP1 TAC1 NT5C2 TSC22D1 SLC2A10 CHD1 FKBP1A TFPI PPP2R3C TM4SF4 KRCC1 H3-3B CD38
NUP58 CD36 ABL1 AVL9 INTS3 UGT2B28 BBX RNASE1 IGFBP1 PAN2 MGLL NKX2-1 SPARCL1 DND1 CLDN10 GYPC IER3 PXDN SDC2 XIST CDCP1 KLK5 SST ADM POLR1D
LEF1 CHI3L1 DUSP1 UBE2D1 SPATS2L TSEN2 RND3 CYP1A1 TSPAN13 PIK3R1 BRCA1 MTDH PPFIBP1 EMP1 RNF11 KLK6 TLCD3A HLA-G MS4A1 PRKAR2B PSPH CCDC6 RXYLT1 CSNK1E ZNF134
AREG PURA DSP G0S2 CDR2L PSAP RFK ARHGDIA H1-2 PGC CLGN CREB1 H2BC12 GTF2H1 HNRNPD PLPBP AXL H2BC21 GPX3 PLAAT3 PRSS8 IRS2 TRIP6 DOK5 CYTL1
CDK14 TRAC TM4SF1 ANPEP POLG2 ASCL1 SPRR2B ITGB4 UBE3C PER3 TSKU RHOH KLK11 PRSS3 ICAM2 MTF2 VPS13B GOLGA3 TUBB PAPSS2 NACA IRAK3 ATM APOD UBR7
GALE S100A8 GTF2B ARHGAP15 VGLL4 H2AC6 TSPYL5 CNOT7 KIF14 PODXL PIP ISCA1 KRT6B TUBB2A AGR2 TM9SF3 OPN3 SESN1 RAB9A LTF GNAL ZHX2 HOXB2 STK17A HLA-F
OSMR BCLAF1 NT5E JUP TXNIP FOXG1 DDHD2 ORC3 ARMC8 SAT1 A2M KLHL24 FABP1 TP53 ERLIN2 KRT6A SELENOP GATM CD44 SERPINE2 MAFB IRAK1 UGCG ARPP19 JMJD6
APLP2 FEM1B ATP8A1 KRT7 MT1H NFKBIA MDK PCM1 CASP8AP2 SCYL3 QPCT STK10 UBXN7 MSH2 FRZB MBP MPPED2 PAM RIF1 SPDEF COCH CEP55 ADGRG2 UGDH RBKS
ATP6V1D CDKN1C TOX3 SLC24A3 KLHL2 COL1A1 UBE2I SLC35E3 CD58 HPGD EIF5 AGAP1 AP1G1 ADO MT1HL1 SELL IFI27 KDELR3 ANKHD1 S100A7 KYNU GRWD1 TUBA4A FST RIT1
DPYSL2 NUP160 PRIM1 GLRX SLC7A1 MYO6 SIAH2 SLC16A7 MARCKSL1 LHX2 UPF3A SRSF11 JADE2 ACSL1 DPT FN1 CPA3 AK4 DDX3Y PRAME TSPAN8 LGALS3BP HLA-B WIF1 CFH
PFN2 RRAGD MT1G HBB CRIP2 PLAC8 TRIM24 USO1 GJA1 MCL1 LRP4 IGFBP3 ELL2 SSBP1 CRY1 VDAC1 RAB25 LYST SECISBP2L USE1 PTCH1 PCBP2 CDK12 IFI30 GALNT3
CD163 S100A12 MT1F RAB11FIP1 CAV2 TNFSF10 TCFL5 C1RL ELF4 ABCC3 FOXJ3 RTN1 HSPA6 ANKRD10 CX3CR1 H2BC12L DIDO1 MET CD1C PAIP1 ID4 HMGCS2 TRAPPC3 CD59 HSPA2
ALDOB HIVEP1 TRAPPC12 FABP4 CXCL10 CEMIP TFAM DDIT4 WIPI1 NUP85 TLK2 GSN S100A10 DPP8 CYP3A5 FBLN1 KRT14 SINHCAF GSTP1 TUBGCP3 MED21 GREM1 SLC37A4 S100A9 PBX1
STAMBP TRAK2 NETO2 DUSP3 CSTF3 SON MKRN1 HES1 MT1E ETS2 IGF2BP3 PMS1 DPP4 PGLS SPON2 CP PIBF1 TRIM14 PNISR ASS1 FUT8 SELENBP1 PHYH APPBP2 CEP57
RABGAP1L CXADR ADIPOQ CCDC90B
